Organism: Homo sapiens
Source: Enrichr library HDSigDB Human 2021
Set type: gene signatures collected for Huntington's disease research
Resource: https://www.hdinhd.org/

Genes (241):
COG8, BICRA, PIP5K1C, TXLNA, CORO7, DYRK1B, TNRC18, SRSF4, LMF1, HDHD5, ADAT3, BRPF3, KLHL17, ZNF319, DND1, MED15, FARSA, SIPA1, TRAFD1, TXNDC11, TAOK2, PPIL2, OBSL1, GNAZ, BCL9L,
CRELD1, SCAP, NDOR1, XAB2, TNXB, DPP9, SEMA6B, MAN2C1, SCYL1, HNRNPM, LRRC45, TMEM210, CNOT3, OBSCN, LONP1, RHPN1, FLNA, SPPL2B, INO80E, STARD3, MYBBP1A, SAFB2, LENG1, MYO9B, ZNF692,
SETD4, NCLN, HDAC5, DOCK6, CRTC2, ATF6B, GTPBP2, SUFU, PRR14, FCSK, TMEM214, PTPRN, COG1, CIZ1, ANKS6, ZNF598, ACP6, HDGFL2, VGLL4, POLG, ANKS3, CCDC134, COL7A1, SNAPC4, QTRT1,
NSUN5, ELFN2, SEMA4B, SFSWAP, USP19, LMNB2, STAB1, CLK3, ARRB2, TRAF7, CCDC9, AKAP8, TAF8, ANKZF1, CANT1, DTX2, LMTK3, DAPK3, SF1, SART3, CASKIN2, AMIGO3, AP2A1, ANKRD53, CIC,
POLRMT, IKBKB, MYORG, AHDC1, PKN1, FAM193B, SIRT4, ZFR2, ZGPAT, TSPOAP1, RAPGEF1, RRP9, LIME1, EZR, DMPK, SH2B1, FBXL19, CCDC159, SLC38A10, WDR90, SBNO2, RAI1, KLHDC4, CLIC3, SRRM3,
NAT10, GMIP, LRWD1, CRAT, NBEAL2, DDX27, ZMIZ2, SLC12A9, FBRSL1, CCDC85C, VPS18, TRMT1, PTPRN2, SECISBP2, APBA3, ZFPL1, NCOA3, ZBTB7A, PDZD7, HSF1, SDS, DVL1, THRA, TTBK1, RPS6KB2,
TRMT2A, PIAS4, MTHFSD, KMT5C, PLA2G3, TRERF1, PTPN23, ZNF384, CHERP, L3MBTL1, RBM10, BAG6, PIGO, SMPD4, PREB, PLEC, IP6K1, TBC1D16, HYOU1, DVL1P1, PCSK7, REXO1, CPSF1, SLC12A5, TMCO6,
EDC4, PRPF40B, RGL2, INHA, FBXW8, TEPSIN, SART1, MAPKAPK5, ATXN2L, PRR12, MIB2, ZNF335, SAFB, SLC27A1, TNXA, KLHL34, FBRS, PRRC2A, GANAB, GRAMD1A, ANKRD54, SH3GL1, SLC39A3, FXR2, PKD1,
ZDHHC8, SSTR4, ERCC2, ZSWIM8, RABEP2, CACNA1I, ODF2, PANK4, MEF2D, LZTS1, ELAC2, PIP4K2C, MAMDC4, IPO4, NSUN5P2, AP3D1, IL11RA, DDX41, REXO4, METTL3, RNF40, MOK, ZCCHC14, VARS1, APBB3,
SYMPK, ATPSCKMT, PPP1R16A, KCND1, DALRD3, DUS1L, ZC3H18, CNTROB, FBXO41, BMP1, TMEM198, PDLIM7, JAG2, E4F1, ABCC5, DHX16

Set: Striatum RNA M42 Module (Lightcyan1) PMID26900923
Study: PMID:26900923
